Gene set: CPC005 A375 6H-cmpd-1-10.0
Species: Homo sapiens
Database: Enrichr library LINCS L1000 Chem Pert
Set type: genes differentially expressed after treatment with a drug or compound
Resource: https://clue.io/

Up-regulated or higher (37):
ANKRA2, APC2, ARL2BP, BBX, CACNG4, CACNG5, CAP2, CENPS, CLEC4M, CORO1A, CYLD, CYP51A1, DGCR11, DST, EPB41L2, GAPVD1, HEMK1, HOMER2, HSPH1, IDH2, IFT74, JPT2, KIF5C, MELK, NOSIP,
POLR1HASP, PPCDC, TCERG1, ZNF839, ZNF84, ZNF93, ZNHIT1, ZNRF4, ZP2, ZPBP, ZRSR2, ZYX

Down-regulated or lower (31):
ABCB6, AICDA, AKAP9, ALDH9A1, ALDOA, ANK2, AOX1, APMAP, ATN1, BCAR3, CAMLG, CARMIL1, CASKIN2, CCNC, CDC14B, CHML, CIAO3, DPYSL4, DYNC1LI2, EBP, EI24, ENPP1, GBE1, GINS2, MYCBP2,
MYL9, P4HA2, PPIE, PTPRC, TMEM230, ZWINT
